Organism: Mus musculus
Source: KnockTF
Method: differential expression after knockdown or knockout of a transcription factor or cofactor; direction is not given

Most changed genes, in the source's order (500):
Ccdc166, Dio2, C2cd4c, Cbfa2t3, Treml2, Psg22, Sycp1, Scg3, Aldh8a1, Gpr37, Tcp10b, Gm4871, Serpina3b, Cyp11b1, Lrrn4, Tmem151b, Asb12, Slc26a10, Unc93a, 2410004I01Rik, Wif1, Mospd4, Tmie, Prnd, Prg2,
Nlrc4, Usp17le, Zfp366, Gja10, Kng2, Erbb4, Ipcef1, 9630028H03Rik, 4833427F10Rik, C1rb, Wnt7a, Mboat4, Gm3383, Mc5r, Alx3, Esrrb, Tulp2, Cps1, Acbd7, Ces1f, Tbr1, Krt8, Vsig8, Gpr55, 4732471J01Rik,
S100a8, Rasl2-9, Scarna10, Cd200r2, Cntnap5a, Gzme, Ltb4r2, Tnni1, Sult2b1, Slc44a4, Zmynd10, Kcnq2, Gsdma, Serpina1f, Slc5a7, Nmur1, Chit1, Lypd6b, Gcnt3, Hoxa13, Npy5r, Tecrl, St6galnac3, Fank1, Tdrd9,
Ceacam2, Top6bl, Ccdc152, 9530052E02Rik, S1pr5, Scin, Mcpt8, Rsph4a, Fgf23, Ptgds, Slpi, 4930524B15Rik, Galr2, Wscd1, Irf4, Trp63, Tmprss15, Dkk1, Cdhr5, Tgm4, Atp6v1g3, Slc5a11, Fam151a, Kcnh4, Arhgap36,
Cldn11, 1700018A04Rik, Cmtm5, Bbox1, Dmrta1, Tmprss12, Lingo3, Vtcn1, Fam181b, Brsk2, Ang4, Otof, Mansc4, Kcng1, Akr1c18, Ramp3, Ecel1, Ltf, Cryba4, Nat8l, Itih4, Morc2b, Cox7a1, D730045A05Rik, 0610031O16Rik,
Slc6a12, Wfdc18, Dach2, Pik3r6, Il1rl1, Pdlim3, Tbx21, Col26a1, Ripk4, Fgfr4, Rnf151, Bmp7, Ceacam16, Rab37, Fam217a, Adipoq, Ildr1, Ms4a10, Cnnm1, Fscn2, Il24, Syt2, Meig1, Lmx1a, Il2,
Trpc4, Col9a2, Klb, Dmp1, Klrd1, Fgf15, Gpr83, Cpne4, Foxh1, Lyl1, Slc17a2, Cer1, Hoxa11, Hrc, Ttc36, Cd79b, Mpped1, Nkx2-3, Gpr4, Sprn, Klk9, Gp5, Cited1, 9630028B13Rik, AU021092,
Tarm1, Cadps, Nyap2, Myh13, Krt5, Gpr84, Pilrb2, Cyp2c65, 4930444P10Rik, Il2rb, 9130019P16Rik, Capns2, Gm15455, Gm5643, A330040F15Rik, Susd5, Apol11b, Padi3, Rhbdl1, Sntg2, Lad1, Wfdc3, 4933427E11Rik, Gpm6a, Tuba8,
Klk7, Cldn4, Pilrb1, Lrrc66, Rassf10, Fgf10, Msln, Il11, Kcna3, Myl10, Myh3, Dct, Ncam2, Cxcl13, Apom, Cytip, Il1a, Trpc3, Hes2, Ccdc121, Pglyrp1, Nox1, Stac, Mcoln3, Pdzk1,
Ccser1, Tph1, Gpr34, Cldn5, Pglyrp3, Ush1g, Akr1b7, Hs6st3, Gabrg3, 4931431C16Rik, Slc6a2, Egr4, Tsix, Abcc12, Plekhg6, Hoxd13, Fam163a, Lipn, Spag17, Cd69, Tagap, Kcnk1, Grid1, Spem1, Lman1l,
9330158H04Rik, A730090N16Rik, Serpina3h, Fgf14, Stc1, Rspo3, 2810047C21Rik1, Sprr2f, Hgf, Calcoco2, Pde4c, Kcnj5, Rnf39, Cd300e, Rasd1, Prl2c1, Serpina3i, Nxnl2, Tacr2, 3425401B19Rik, Tnnt2, Rxrg, Phxr4, Tmem100, Obscn,
Trpv1, Ascl2, Slc47a1, Tex22, 4933405L10Rik, Camk1g, Spint4, Sgk2, Mb, Trdn, Il20ra, Fgf22, Btnl10, Trim9, Ctsq, Nkx3-1, Ciita, Gpihbp1, Sidt1, Aifm3, Wnt1, Grm2, Themis3, Spdef, Myot,
Pde6a, Mlana, Kcnk4, Ctla4, Patl2, Dab1, Pla2g2f, Angptl7, Enam, 1700016H13Rik, Nobox, Dlx6, Dlx5, Ckm, Syt8, F9, Atp2b3, Apoa1, Nrg4, Rasgrf1, 5730522E02Rik, Nlrp4f, Cpne7, Nek11, Rims4,
P2ry12, Fut7, H2-Aa, Pramel5, Slc39a12, Gpr160, Kcna7, 1700003F12Rik, Elovl3, St6galnac5, Got1l1, Gabbr2, Tlx3, Sox15, Pramel1, Fam169a, Sytl3, Nek10, Dnali1, Mei4, Rab9b, Gpr22, Tnip3, Spata32, Dlgap2,
Mroh7, Slfnl1, Mafa, Bex1, Hmx2, Sstr5, Gpr183, Pmp2, Pramel3e, Gucy2g, Gm11961, Gsdmc2, T2, Kl, 0610039K10Rik, Cxcl17, Slc38a11, Ccdc177, Rhox8, Ghrl, Zpld1, Cma2, Drc12, Gad1, Klhl40,
Accsl, 4930431P03Rik, Igll1, Lenep, Pglyrp2, BC021767, 4930545L23Rik, Zfp593os, 1700026D11Rik, Actc1dt, 4930488L21Rik, A730020E08Rik, C4bp, Gata4, Pkd1l2, Pou3f3, Upk3b, Mal, Larp1b, Col10a1, Samsn1, Cldn23, Nts, Dsg1b, Ifna4,
Mmp10, Rorb, Rgs6, E330013P04Rik, Kcnma1, Vmn2r55, Cyp2j13, Nt5e, Bmp8b, Cnih3, Ndst4, Prr9, Speer1m, Gm13032, Mmp9, BC049762, Pou3f1, Eif4ebp3, Jsrp1, Rnf180, Gm5082, Serpina11, Ifnb1, Ptgs1, Creg2,
Usp43, Sack1e, Adamtsl2, Adamts8, Bcan, 5830418P13Rik, Foxn1, Pdxk-ps, Cabp5, Pdlim4, Npc1l1, 1700034E13Rik, Il23a, Gng13, Pth2r, Chrna4, Frmpd1, Kcnh3, Iqch, Ppp1r3a, Foxo6, Ube2ql1, Rnf183, Cadm2, Cyp4a12b,
Gm13315, A930006K02Rik, Tnfsf8, Ppl, Rasef, Nxf3, Gm15328, Nxf7, Tssk1, Clec4a3, Cdh15, Dio3, Cyp26b1, Chgb, Chrm1, Cdc50b, Pitpnm3, Spink13, Muc15, Ift70a2, 1700019G24Rik, Gprin3, Ugt1a5, Mmp27, Prl3d2,
Klhl30, Spp1, F5, Synpr, Lrrtm2, Itgae, Itih1, Cacna2d2, Card14, Slc13a3, Ccl11, Nos2, Prl2a1, Scg5, Pi16, Vwa2, Ltk, Masp2, Clec2e, Aqp8, Dmrtc1a, Tsx, Hsd11b2, Lctl, Strc

Perturbed factor: Tbx20 (DataSet_11_309)
